# Mouse heart 5 months vs 30 months GDS2972 aging:113

Organism: Mus musculus
Source: Enrichr library Aging Perturbations from GEO
Set type: genes differentially expressed between older and younger samples
Resource: http://www.ncbi.nlm.nih.gov/geo/

Up-regulated or higher (377):
2310061I04Rik, Acot13, Acta1, Acta2, Actb, Actc1, Actg1, Actg2, Acyp2, Adss1, Aifm1, Ak1, Akr1a1, Alas1, Alas2, Alb, Anapc11, Angptl2, Ank1, Anxa5, App, Arfgap2, Arl2bp, Atp1b3, Atp2a2,
Atp5f1a, Atp5f1c, Atp5mj, Atp5mk, Atp5pf, Atp6v0b, Atp6v1d, Atp6v1g1, B2m, BC004004, Brk1, Bzw2, C1qa, C4a, Calm1, Calm2, Casq2, Ccng1, Cd81, Cd99, Cdh5, Cdk16, Cfl1, Chchd10, Chchd7,
Cisd1, Ckb, Ckmt2, Clic4, Clip4, Cmc2, Coa3, Col15a1, Col4a1, Col4a2, Copa, Coq10a, Coq9, Cox17, Cox5b, Cox6a1, Cox6c, Cox7a1, Cox7b, Cpe, Cpxm2, Crip1, Cs, Cst3, Ctbp1,
Ctla2a, Ctnnb1, Cyc1, Degs1, Dlst, Dmpk, Dscaml1, Dstn, Dusp1, Dynll1, Dynll2, Efnb3, Egln1, Ei24, Eif1b, Emp1, Eno3, Etfa, Fahd1, Fam162a, Fasn, Fdx1, Fh1, Fhl2, Fhod3,
Fkbp1a, Fkbp4, Fmc1, Fnta, Frmd5, Fth1, Ftl1-ps2, G0s2, Gapdh, Gatd3a, Gfm1, Gja1, Cycs, Gm10221, Gm11353, Gm15772, Gnai2, Gnb2, Gng5, Gpc1, Gpi1, Gstk1, H19, H2-D1, H2-K1,
H2-K2, H2-L, H2-Q2, H2-Q7, H2-T13, H2az2, H2bc4, H3f3a, Hbb-b1, Hbb-b2, Hcfc1r1, Hibadh, Higd2a, Hint1, Hk2, Hmgb3, Hnrnpa2b1, Hnrnph1, Hopx, Hspa9, Hspb2, Hspd1, Hspe1, Hspg2, Htra1,
Hypk, Dap, Ifi27, Ifitm3, Inpp5a, Isca1, Isca2, Itgb1, Josd2, Kif1c, Lamp1, Laptm4a, Ldb3, Ldha, Ldhb, Dld, Lgals1, Limch1, Lpin1, Lrpprc, Ltbp4, Lum, Ly6a, Ly6e, Lyz2,
Macf1, Map7d1, Mb, Mdh2, Mff, Mgp, Micos10, Mid1ip1, Mir686, Mlf1, Mpc2, Mrfap1, Mrpl12, Mrpl16, Mrpl18, Mrpl21, Mrpl28, Mrpl34, Mrpl39, Mrpl4, Mrpl45, Mrpl51, Mrpl52, Mrps34, Msn,
Mtx2, Myadm, Mybpc3, Myh6, Myl1, Myl3, Myl4, Myl7, Mypop, Ncbp2as2, Ndrg4, Ndufa11, Ndufa13, Ndufa5, Ndufa6, Ndufa8, Ndufab1, Ndufb10, Ndufb2, Ndufb3, Ndufb5, Ndufb8, Ndufb9, Ndufc1, Ndufs2,
Ndufs3, Ndufs5, Ndufv2, Nipsnap2, Nkx2-5, Nnt, Nop10, Nppa, Nr1d1, Nrp1, Nrtn, Nudt3, Nudt4, Oaz2, Oxct1, Pah, Pcolce, Pcyt2, Pdhb, Pfkl, Pfkm, Pgam1, Pgam2, Pgk1, Phyh,
Pisd, Pkig, Pkm, Plekhb2, Pmpcb, Polr2l, Polr2m, Postn, Ppa1, Ppif, Ppp2r1a, Pptc7, Prdx1, Prdx3, Prdx6, Prkar1a, Prnp, Psma4, Psmc6, Pstk, Ptges2, Ptma, Ptms, Ptp4a2, Pygm,
Qdpr, Rab18, Rab5if, Rack1, Ran, Rap1gap, Rbbp7, Reep5, Rflnb, Rnaset2a, Rpl22l1, Rpl27a-ps4, Rpl41, Rplp1, Rps2, Rps24, Rrad, Rsrp1, Ryr2, S100a6, Sar1b, Scd1, Sdha, Sdhb, Sdhc,
Sdhd, Selenof, Sem1, Serpinh1, Sh3bgr, Skap2, Slc12a7, Slc25a4, Slc2a4, Slc8a1, Slirp, Smdt1, Smim20, Smpd1, Smyd1, Snx3, Sod2, Sox18, Sparc, Sparcl1, Speg, Sprr1b, Srp14, Srsf2, Srsf6,
Ss18l2, Sucla2, Suclg1, Tagln2, Tgfb1i1, Thrsp, Timm23, Timm8b, Tle5, Tmco1, Tmed4, Tmem147, Tmem14c, Tmsb4x, Tmx2, Tnni3, Tomm5, Tomm7, Tpi1, Tpm4, Tpt1, Trak1, Trp53inp2, Tsc22d1, Tspo,
Tuba1a, Tuba1b, Tuba4a, Tuba8, Tubb3, Tubb5, Txn1, Txn2, Ube2n, Ube2r2, Uqcr10, Uqcr11, Uqcrb, Uqcrc1, Uqcrc2, Uqcrh, Uqcrq, Vasp, Vdac3, Vegfa, Vegfb, Vps29, Wdr1, Wfs1, Ywhag,
Zfand6, Znhit1

Down-regulated or lower (223):
Thy1, Myh14, Gsn, Rpl10a, Lipe, Pgm2, Ndufv1, Ubb, Rps23, Pdk4, Rps3, Gpam, Ramp1, Ahnak, Atp5f1e, Rps4x, Pdcd5, Hsdl2, Foxo4, Rpl21, Rps18-ps6, Txnip, Ybx1, Plk3, Trav9d-3,
Eci2, Csrp3, Cog6, Hsd17b10, Pnpla2, Xpr1, Rmnd5a, Ubc, Rpl6, Mef2d, Myh7, Pygb, Plp2, Satb1, Acaa2, Sqstm1, Acot1, Igkv4-72, Sun2, Jund, Igkv6-23, Sar1a, Rps28, Twf2, Psap,
Rpl37a, Cebpb, Cyp2e1, Ctsd, Gm44502, Mknk2, Atp5po, Nucleolin, Ddit4, Eef2, Comt, Svil, Rps16-ps2, Rplp0, Rpl28, Tns2, Krtap5-1, Etfdh, Rps11, Ucp3, Acss1, Adh7, Ephx2, Dnaaf10, Saraf,
Ptp4a3, Arf1, Eef1a2, Rabac1, Rpl10, Rnf167, Cirbp, Bsg, Cidea, Scx, Mt2, Ankrd1, Igkc, Fabp3, Ypel3, Pkp4, Gm6570, Ech1, Gnai3, Clip1, Etfb, Lrg1, Agpat3, Tmem205, Btg2,
Lpl, Plin4, Corin, Des, Nrap, Eef1a1, Myom1, Rpl13, Tuba1c, Bri3, Ctdsp2, Art1, Snrk, Myom2, Myl2, Acadm, Rps3a1, Sesn1, Ccn2, Crat, Capns1, Rnf10, Hspa5, Hsp90ab1, Ccl21a,
Anapc5, Cnbp, Pim3, Acsl1, Pex11a, LOC381765, Slc27a1, Ptgds, Apbb1, Cfd, Rps10, Srp68, Aqp1, Igha, Parm1, Ly6c1, Akr7a5, Eif3c, Hdlbp, Psmb6, Pla2g1b, Myzap, Ivns1abp, Timp3, Mt1,
Dcn, Cat, Bnip3, Fbp2, Idh2, Pde4dip, Eif1, Ndufa7, Acadl, Ndufb7, Retreg1, Mgst3, Art3, Hsd17b11, H1f2, Ddx3y, Rpl19, Rps5, Rps26, Rps27a, Ndrg2, Xirp1, Tspan4, Tef, Slc25a20,
Hadh, Fkbp5, Nomo1, Ywhaz, Ogdh, Serpina3n, Tcf7, Cpt2, Gstm1, Slmap, Hadhb, Cebpd, Lrrc58, Klf9, Maf1, Bckdha, Aamp, Eif4ebp1, Cox6a2, Aco2, Gabarapl1, Cpt1a, Cops6, Eci1, Pck1,
Hsp90b1, Erdr1x, Morf4l1, Inmt, Decr1, Arhgap45, Perp, Mlycd, Lgals4, Mxd4, Myl12b, Cox7c, Adipoq, Rgcc, Hp, Ppia, Rab11b, Clu, Rpl37, BC094435, Ptp4a1, Gpx3, Rbm3

Study: GDS2972
